Set: tacrolimus-169
Species: Homo sapiens
Database: Harmonizome dataset CMAP Signatures of Differentially Expressed Genes for Small Molecules
Set type: small molecule perturbation
Association: gene-small molecule associations by differential expression of gene following small molecule perturbation
Measurement: gene expression by microarray

Increased expression (100):
- ABCB8 (ATP binding cassette subfamily B member 8)
- ANXA2P3 (annexin A2 pseudogene 3)
- ARHGAP32 (Rho GTPase activating protein 32)
- ATF7IP2 (activating transcription factor 7 interacting protein 2)
- AUH (AU RNA binding methylglutaconyl-CoA hydratase)
- B3GAT3 (beta-1,3-glucuronyltransferase 3)
- B4GALT7 (beta-1,4-galactosyltransferase 7)
- BACE1 (beta-secretase 1)
- BECN1 (beclin 1)
- BICD1 (BICD cargo adaptor 1)
- C2CD2L (C2CD2 like)
- CA14 (carbonic anhydrase 14)
- CA4 (carbonic anhydrase 4)
- CBX8 (chromobox 8)
- CCNT2 (cyclin T2)
- CD3E (CD3 epsilon subunit of T-cell receptor complex)
- CEP57 (centrosomal protein 57)
- CES3 (carboxylesterase 3)
- CLEC11A (C-type lectin domain containing 11A)
- CNGB3 (cyclic nucleotide gated channel subunit beta 3)
- COMMD8 (COMM domain containing 8)
- CR1 (complement C3b/C4b receptor 1 (Knops blood group))
- CXCL10 (C-X-C motif chemokine ligand 10)
- CYP2A6 (cytochrome P450 family 2 subfamily A member 6)
- CYP4A11 (cytochrome P450 family 4 subfamily A member 11)
- DCUN1D4 (defective in cullin neddylation 1 domain containing 4)
- DENND3 (DENN domain containing 3)
- DNAH3 (dynein axonemal heavy chain 3)
- DRP2 (dystrophin related protein 2)
- DVL3 (dishevelled segment polarity protein 3)
- ECPAS (Ecm29 proteasome adaptor and scaffold)
- FASTKD4 (FASTK mitochondrial RNA regulator 4)
- FN1 (fibronectin 1)
- FNDC3A (fibronectin type III domain containing 3A)
- GALR3 (galanin receptor 3)
- GFOD2 (Gfo/Idh/MocA-like oxidoreductase domain containing 2)
- GNRH2 (gonadotropin releasing hormone 2)
- GOLPH3L (golgi phosphoprotein 3 like)
- GRK5 (G protein-coupled receptor kinase 5)
- GSTM4 (glutathione S-transferase mu 4)
- GTPBP1 (GTP binding protein 1)
- HEY1 (hes related family bHLH transcription factor with YRPW motif 1)
- HIVEP2 (HIVEP zinc finger 2)
- IFIT2 (interferon induced protein with tetratricopeptide repeats 2)
- IL2RA (interleukin 2 receptor subunit alpha)
- INPP4A (inositol polyphosphate-4-phosphatase type I A)
- KCNN1 (potassium calcium-activated channel subfamily N member 1)
- KIF1C (kinesin family member 1C)
- KLF12 (KLF transcription factor 12)
- KLHL9 (kelch like family member 9)
- KRI1 (KRI1 homolog)
- KRT2 (keratin 2)
- LCP1 (lymphocyte cytosolic protein 1)
- MBD1 (methyl-CpG binding domain protein 1)
- MC2R (melanocortin 2 receptor)
- MED14 (mediator complex subunit 14)
- MMP19 (matrix metallopeptidase 19)
- MRM1 (mitochondrial rRNA methyltransferase 1)
- MYOZ1 (myozenin 1)
- NOC4L (nucleolar complex associated 4 homolog)
- OPTN (optineurin)
- PCNP (PEST proteolytic signal containing nuclear protein)
- PDE3A (phosphodiesterase 3A)
- PDE6D (phosphodiesterase 6D)
- PECR (peroxisomal trans-2-enoyl-CoA reductase)
- PLCXD1 (phosphatidylinositol specific phospholipase C X domain containing 1)
- POLR2L (RNA polymerase II, I and III subunit L)
- PPFIA3 (PPFI scaffold protein A3)
- PPP1R10 (protein phosphatase 1 regulatory subunit 10)
- PRDM14 (PR/SET domain 14)
- PRORP (protein only RNase P catalytic subunit)
- PRRG2 (proline rich and Gla domain 2)
- PSIP1 (PC4 and SRSF1 interacting protein 1)
- PTCRA (pre T cell antigen receptor alpha)
- PTK2B (protein tyrosine kinase 2 beta)
- RAD1 (RAD1 checkpoint DNA exonuclease)
- RCAN1 (regulator of calcineurin 1)
- RGS3 (regulator of G protein signaling 3)
- RPLP2 (ribosomal protein lateral stalk subunit P2)
- RPS2 (ribosomal protein S2)
- RRP12 (ribosomal RNA processing 12 homolog)
- RUNDC3A (RUN domain containing 3A)
- SERBP1 (SERPINE1 mRNA binding protein 1)
- SLC25A40 (solute carrier family 25 member 40)
- SNAPC2 (small nuclear RNA activating complex polypeptide 2)
- SNHG20 (small nucleolar RNA host gene 20)
- SPN (sialophorin)
- SRC (SRC proto-oncogene, non-receptor tyrosine kinase)
- SRCAP (Snf2 related CREBBP activator protein)
- SSTR4 (somatostatin receptor 4)
- SYF2 (SYF2 pre-mRNA splicing factor)
- TAP1 (transporter 1, ATP binding cassette subfamily B member)
- TEAD4 (TEA domain transcription factor 4)
- TMEM115 (transmembrane protein 115)
- TRIM62 (tripartite motif containing 62)
- TUBD1 (tubulin delta 1)
- UBE3A (ubiquitin protein ligase E3A)
- UTP25 (UTP25 small subunit processome component)
- VAC14 (VAC14 component of PIKFYVE complex)
- ZKSCAN3 (zinc finger with KRAB and SCAN domains 3)

Decreased expression (97):
ACAP2, ACBD4, ACTR8, ADORA3, AQP8, ARHGEF10L, ARHGEF38, ASAP1, ATP11B, BAP1, BCAS1, C1orf159, C2, CARD8, CARM1, CASP3, CCNP, CCS, CD8A, CDK18, CEACAM4, CEBPE, CHRNB2, CHST12, CLCF1,
CLPS, COBL, DDX31, DEFA5, DMTN, DUSP13B, ECHDC1, EPN1, EXOC2, FA2H, FAM153A, FAM222B, FAM86C1P, FGD1, FLJ11710, FOXRED2, FRMD8, GASK1B, GPRC5D, GRAMD1B, GRIP2, HDAC7, HELLS, HIVEP3, ITPRID2,
KCNS1, LHX3, LIAS, LRIG2, LY6G6C, LY86, MAS1, MFAP2, MPPED1, MUL1, NPY, NUDT18, OMG, PAQR4, PARG, PGS1, PKD2L1, POGLUT1, PRKCE, RAB4B, RAMP1, RASSF1, RIN1, RLBP1, S1PR4,
SCML1, SCN10A, SGK2, SH2B3, SLC66A1, SLC67A1-AS, SNORA21, STARD8, STEEP1, SUN2, TARBP1, TBXT, TCEAL1, TCTN1, TFAP4, TMEM51, TUBA4B, TWF2, UBTD1, VPS39, WASF1, XPNPEP3
